# S0-EE-YEL3_0.01uM

Organism: Homo sapiens
Source: Harmonizome dataset NIBR DRUG-seq U2OS MoA Box Gene Expression Profiles
Set type: drug perturbation
Association: gene-drug perturbation associations by differential expression of gene following drug perturbation
Measurement: gene expression by RNA-seq

Dose=0.01uM, N-(4-{5-[3-(Acetylamino)phenyl]-2-(2-Aminopyridin-3-Yl)-3h-Imidazo[4,5-B]pyridin-3-Yl}benzyl)-3-Fluorobenzamide, allosteric AKT inhbitor targeting AKT1 (Novartis, 56965952)

Increased expression (13):
- TMEM258 (transmembrane protein 258)
- RPL35 (ribosomal protein L35)
- UBC (ubiquitin C)
- LGALS1 (galectin 1)
- UXT (ubiquitously expressed prefoldin like chaperone)
- C12orf57 (chromosome 12 open reading frame 57)
- RPS14 (ribosomal protein S14)
- NDUFB11 (NADH:ubiquinone oxidoreductase subunit B11)
- RPL10A (ribosomal protein L10a)
- PSMB6 (proteasome 20S subunit beta 6)
- UPP1 (uridine phosphorylase 1)
- COX5B (cytochrome c oxidase subunit 5B)
- NNMT (nicotinamide N-methyltransferase)

Link: https://pubchem.ncbi.nlm.nih.gov/compound/56965952
